Gene set: CPC002 HA1E 24H-quercetin-10.0
Species: Homo sapiens
Database: Enrichr library LINCS L1000 Chem Pert
Set type: genes differentially expressed after treatment with a drug or compound
Resource: https://clue.io/

Up-regulated or higher (63):
- NFATC3 (nuclear factor of activated T cells 3)
- PMAIP1 (phorbol-12-myristate-13-acetate-induced protein 1)
- IL6ST (interleukin 6 cytokine family signal transducer)
- QPCTL (glutaminyl-peptide cyclotransferase like)
- SYNGR3 (synaptogyrin 3)
- ATXN2L (ataxin 2 like)
- CMAS (cytidine monophosphate N-acetylneuraminic acid synthetase)
- ASB6 (ankyrin repeat and SOCS box containing 6)
- GALNT3 (polypeptide N-acetylgalactosaminyltransferase 3)
- GPATCH8 (G-patch domain containing 8)
- PGM5 (phosphoglucomutase 5)
- CNOT1 (CCR4-NOT transcription complex subunit 1)
- EPRS1 (glutamyl-prolyl-tRNA synthetase 1)
- ACOX1 (acyl-CoA oxidase 1)
- CEP76 (centrosomal protein 76)
- EP300 (EP300 lysine acetyltransferase)
- CD40 (CD40 molecule)
- CPD (carboxypeptidase D)
- ITGB1BP1 (integrin subunit beta 1 binding protein 1)
- ITGBL1 (integrin subunit beta like 1)
- PSORS1C2 (psoriasis susceptibility 1 candidate 2)
- FLJ42627 (uncharacterized LOC645644)
- PLCE1 (phospholipase C epsilon 1)
- OGT (O-linked N-acetylglucosamine (GlcNAc) transferase)
- NR3C1 (nuclear receptor subfamily 3 group C member 1)
- ACAT2 (acetyl-CoA acetyltransferase 2)
- TSKU (tsukushi, small leucine rich proteoglycan)
- APOOL (apolipoprotein O like)
- AFTPH (aftiphilin)
- IDUA (alpha-L-iduronidase)
- TBC1D1 (TBC1 domain family member 1)
- H3C8 (H3 clustered histone 8)
- HEXB (hexosaminidase subunit beta)
- DDX3X (DEAD-box helicase 3 X-linked)
- CTNNAL1 (catenin alpha like 1)
- MAPKBP1 (mitogen-activated protein kinase binding protein 1)
- PDE4DIP (phosphodiesterase 4D interacting protein)
- ITGB3BP (integrin subunit beta 3 binding protein)
- FGFR2 (fibroblast growth factor receptor 2)
- TJAP1 (tight junction associated protein 1)
- DYRK2 (dual specificity tyrosine phosphorylation regulated kinase 2)
- GART (phosphoribosylglycinamide formyltransferase, phosphoribosylglycinamide synthetase, phosphoribosylaminoimidazole synthetase)
- NOP14-AS1 (NOP14 antisense RNA 1)
- PTPRF (protein tyrosine phosphatase receptor type F)
- CLN3 (CLN3 lysosomal/endosomal transmembrane protein, battenin)
- ATP6V0A2 (ATPase H+ transporting V0 subunit a2)
- ATP6V0C (ATPase H+ transporting V0 subunit c)
- RPL28 (ribosomal protein L28)
- TAFAZZIN (tafazzin, phospholipid-lysophospholipid transacylase)
- WASHC3 (WASH complex subunit 3)
- KRT12 (keratin 12)
- KCND3 (potassium voltage-gated channel subfamily D member 3)
- CYP2E1 (cytochrome P450 family 2 subfamily E member 1)
- PTPN21 (protein tyrosine phosphatase non-receptor type 21)
- ITGA2 (integrin subunit alpha 2)
- AVIL (advillin)
- NOX4 (NADPH oxidase 4)
- PGGT1B (protein geranylgeranyltransferase type I subunit beta)
- DNASE1L2 (deoxyribonuclease 1 like 2)
- ARMC6 (armadillo repeat containing 6)
- TANK (TRAF family member associated NFKB activator)
- VHL (von Hippel-Lindau tumor suppressor)
- CD320 (CD320 molecule)

Down-regulated or lower (67):
ABCA5, ABCE1, ABL1, ACSBG1, ADCK2, AFM, AGL, AKR1C1, API5, APRT, ASAP3, ASS1, ATP6V0E1, BCLAF1, BCR, C6orf62, CA12, CACYBP, CALCRL, CARTPT, CCDC91, CCL18, CDC14B, CDK5RAP3, CENPM,
CEP135, CLDN7, CMPK1, COCH, COL10A1, CPNE3, CPS1, CPS1-IT1, CUL5, CYP2A6, CYP2A7, DHRS12, DHRS2, DLC1, DLX5, DR1, DUSP22, ENPP1, EPB41L3, FAM163A, GH1, GNAI3, GULP1, GYS1, HES1,
IGFBP1, IGFBP2, IKBKB, ILK, KCNJ5, MAST2, NOTCH1, OGFRL1, PDIA6, PLXND1, PPIG, PPWD1, PTPN1, PTPRC, RAB15, ST3GAL5, XBP1
